Organism: Homo sapiens
Source: Harmonizome dataset Carcinogenome Chemical Perturbation Carcinogenicity Signatures
Set type: small molecule perturbation
Association: gene-small molecule perturbation associations by differential expression of gene following small molecule perturbation
Measurement: gene expression by L1000 assay

Increased expression (14):
- HMOX1 (heme oxygenase 1)
- CASP2 (caspase 2)
- TLR4 (toll like receptor 4)
- PDIA5 (protein disulfide isomerase family A member 5)
- MAP7 (microtubule associated protein 7)
- TBPL1 (TATA-box binding protein like 1)
- CCL2 (C-C motif chemokine ligand 2)
- HBB (hemoglobin subunit beta)
- KLHL9 (kelch like family member 9)
- NUTF2 (nuclear transport factor 2)
- SSR3 (signal sequence receptor subunit 3)
- TXNL4B (thioredoxin like 4B)
- STAP2 (signal transducing adaptor family member 2)
- SYNE2 (spectrin repeat containing nuclear envelope protein 2)

Decreased expression (7):
CRK KIF14 PUF60 PIK3C2B SLC35A3 PSRC1 CDC20

Gene set: CRCGN016_MCF10A.WT.HP_24H:E06
diphenyl-p-phenylenediamine 11.16 um perturbation at 24 h in MCF10A.WT.HP (Carcinogenome)
